Organism: Homo sapiens
Source: Harmonizome dataset LINCS L1000 CMAP Chemical Perturbation Consensus Signatures
Set type: small molecule perturbation
Association: gene-small molecule associations by differential expression of gene following small molecule perturbation
Measurement: gene expression by L1000 assay

Increased expression (39):
CHAT, PTK2, ENOSF1, RCVRN, SMAD9, HAPLN1, UGT8, PGCKA1, MKNK1, OR2W1, PMM2, DNAJA1, PRAMEF12, CTRC, ADH6, HEXB, PNKP, RASL10A, PLXND1, HOXD10, LUM, NR1H3, SOX10, CXCL11, HSPA8,
NAT2, JPH3, NOS2, PNLIPRP2, MSX2, OR2B6, OTC, ADIPOR2, ADH1C, ZNF263, LMTK1, MAGEA1, ABCA6, CDADC1

Decreased expression (62):
STAT5B ALDOA EPHA3 DYNC2H1 EPHA4 EPHX3 ENOPH1 DNAI7 ADAMTS7 FLNC IFT81 FOXJ1 MYCN PACRG MAP4K4 CDC42 GAN CYP2A13 RND2 TACC2 LRRN3 HOPX HOMER2 MAP3K1 CDH15
RPS25 UBL3 DUSP3 EPHA1 FLRT3 NPEPL1 DUSP13B LORICRIN PARG RAB11FIP2 AGFG1 RGS17 SPATA7 RPL31 SCEL APLP2 RPS29 CTSH ZBBX GAL ESRP2 DNMT3B MYOZ3 PDCD1 MYL7
SLC18A1 GP1BB ZFP30 SALL2 PIERCE1 DUOX1 NPEPPS HMGCS1 EPCIP EPS8L1 HEATR6 ZNF432

Set: BRD-K42307233
